ciclopirox-6677
Homo sapiens, Harmonizome dataset CMAP Signatures of Differentially Expressed Genes for Small Molecules

Set type: small molecule perturbation
Association: gene-small molecule associations by differential expression of gene following small molecule perturbation
Measurement: gene expression by microarray

Increased expression (99):
ACKR3, ADAM8, ADGRB2, ADM, ANGPTL4, ANKZF1, ARG2, ARTN, ATF3, B3GNT4, BEND5, BHLHE40, BIK, CCDC71, CCN4, CEACAM7, CHD5, CRYAB, CXCL8, CXCR4, DAAM2, DDIT4, DEPP1, DTNA, DUSP1,
EFNA3, EGLN1, EGLN3, EGR1, ELF3, ENO2, EPHB3, FAM13A, FBXL8, FLT1, FOS, FUT6, GADD45B, GLRX, GRB10, HCG4, HILPDA, HK2, HOXD10, HYMAI, ICAM1, IGFBP3, INSIG2, ITPR1, KANSL1L,
KCND3, KCNJ5, KITLG, KLF4, LAIR1, LIMK2, LOX, MXI1, MYH2, N4BP2L2, NCOR2, NDRG1, NOL3, NOX1, NUPR1, OSGIN1, P4HA2, PBX2, PDGFA, PDLIM4, PFKFB3, PFKFB4, PIAS2, PKD2L2, PLCB1,
PLEKHA2, PLIN2, PLOD2, PPFIA4, RAB20, RASSF2, RASSF4, RNASE2, SAP30, SFI1, SLC1A1, SLC2A1, SLC43A3, SNCA, SRD5A3, STC1, STC2, SYDE1, TMEM45A, TMEM74B, TNFSF10, TRIM9, WSB1, ZNF395

Decreased expression (99):
NOD1, ZNF219, CPEB1, GMIP, A1CF, CDC25B, SLC12A9, TAF4B, CISH, BCL7A, LAX1, HIF1A, CDCA8, TAF7, ADRB2, GPC3, SAYSD1, ZC2HC1C, MAP3K7CL, TACC3, IQSEC2, RAB40A, PID1, ZNF408, GNAZ,
PER3, HOXA9, TMEM131L, BAHD1, XYLT2, SLC36A1, SCN1B, TIMM50, AEN, ALPK1, TYW2, DDX60, DDX31, TLR2, RIGI, TGFBI, ODF2, CXCL1, RNF39, MMP3, TIMM9, NR3C2, DTX2, HMGB3P1, ZNF385D,
CRISPLD2, GLS2, HSF2BP, HSPBAP1, PYCARD, UGT8, ZNF606, LY6G6C, OTUB2, TRAPPC14, SND1-IT1, ERN2, ZNF274, MTRF1, ZNF214, COA7, KCNS1, CEP72, SPACA9, CNIH3, OSR2, CCDC198, USP20, ZFP30, PSRC1,
PLAU, CABYR, TNFRSF13B, TWNK, CUZD1, RPH3A, CHRDL1, ERCC2, CLSPN, HOXA1, MGP, H1-3, SIRT6, SLC44A1, EXD3, KLHL36, DCAF4, H1-4, RFTN1, LOC100286895, PLA1A, GEMIN8, ARHGEF16, ZNF137P
